# Retinoic acid 444795 human GSE32161 sample 3237

Organism: Homo sapiens
Source: Enrichr library Drug Perturbations from GEO
Set type: genes differentially expressed after treatment with a drug or compound
Resource: http://www.ncbi.nlm.nih.gov/geo/

Up-regulated or higher (359):
A2M-AS1, ABCA1, ABCC4, ABHD2, ABTB3, ACE2, ACOX2, ADCY5, ADD3, ADM, ADORA1, ADRB2, AK4, ALDH1A3, ALPK3, ANG, AOX1, APCDD1, ARFGAP3, ARHGAP18, ARHGAP26, ARHGDIB, ARMCX2, ARRB1, ATOSA,
ATP8B2, AZGP1, B4GALT5, BCL2A1, BDKRB1, BDKRB2, BEX4, BHLHE40, BIRC3, BPIFA1, BPIFA4P, BPIFB1, BTG2, C14ORF181, CA8, CAPN13, CCDC160, CCDC28A, CCDC83, CCL20, CCN2, CCNO, CD14, CDH5, CDV3,
CEACAM1, CEACAM6, CERS4, CHI3L2, CITED4, CLGN, CLMN, CMYA5, CNP, COL6A3, COMTD1, COXFA4L3, CP, CSTA, CTSS, CXCL17, CXCL8, CYP24A1, CYP26A1, CYP26B1, DACH1, DCLK1, DEFB4A, DEGS1, DENND11,
DEPP1, DHRS2, DHRS3, DLGAP1-AS2, DUSP4, EDDM3B, EFCAB3, EGLN3, EHF, EID2B, ELF3, ELL2, EPAS1, EPB41L4A-AS2, ERI1, ERP27, EYA2, FAHD2CP, FAM13A, FAM162A, FAM169A, FAM174B, FBLN5, FBXW2, FGB,
FGF13, FGG, FHDC1, FIRRM, FNBP1, FOXO3, FOXO3B, GABARAPL3, GABBR2, GABRP, GAD1, GALNT4, GALNT7, GBP3, GCNT2, GCNT3, GDF15, GJA1, GJB2, GK, GK3, GNA14, GNE, GPR160, GPRC5A,
GPX2, GSAP, GSTA1, H19, HCAR1, HCAR3, HEY1, HHEX, HILPDA, HMGN2P46, HOTAIR, HOTAIRM1, HOXA-AS2, HOXA1, HOXA13, HOXA3, HOXA4, HOXA5, HOXB2, HOXB3, HOXB6, HOXB7, HOXB9, HOXC13, HOXC9,
HPGD, ICAM1, ID1, ID2B, IFFO2, IFNAR1, IFNGR2, IGFBP3, IGFBP4, IL10RB-DT, INSR, IRF1, ITGAL, ITGB2-AS1, ITPRIP, KDR, KIF13B, KIF21A, KIT, KLHDC2, KLK6, KMO, KRT15, KRT4, LAMB3,
LAMP3, LCN2, LEAP2, LEFTY1, LGALS8, LGALS8-AS1, LIMA1, LINC00525, LINC01213, LIPG, LMO2, LOC100129029, LOC100287896, LOC100506245, LOC100506360, LOC100507642, LOC101927523, LOC101927851, LOC389332, LOC652993, LOX, LRG1, LXN, LYSMD2, MAB21L3,
MALL, MAP3K5, MAP3K8, MARCKS, MBNL3, MBOAT1, METTL18, MICAL2, MID1IP1, MIR210HG, MTUS1, MXI1, MYADM, MYO18A, MYO3B, NBPF4, NDRG1, NFKBIZ, NMB, NPPC, NR5A2, NRAD1, OGFRL1, OLFM4, ORM2,
OSMR, OTULINL, P2RX5, PDE5A, PDE8A, PDZK1IP1, PGCKA1, PHLDA1, PIGR, PIM1, PLA2G10, PLA2G2A, PLA2G5, PLAAT4, PLEKHM3, PLEKHS1, PLOD2, POC1B, PPM1E, PRIMA1, PRKCD, PRRG4, PRSS23, PSMB10, PSMB8,
PSMB9, PSTPIP2, PTGES, PTPRH, PXK, RAI14, RARA-AS1, RCAN1, RDH10, REN, RHPN2, RIPK4, RNASE1, RNASE4, RND1, RNF125, RNF144B, RUNDC1, S100A7, S100A9, S100P, SAA2, SACS, SAMD12, SAMD8,
SAMTOR, SAT1, SCNN1A, SCNN1B, SELE, SELL, SEMA4B, SEMA5A, SERPINA3, SERPINA4, SERPINA5, SGK1, SGK3, SGPP1, SH2D4A, SH3RF1, SHROOM1, SIGLEC15, SIX1, SKAP2, SLC12A2, SLC13A2, SLC16A9, SLC22A4, SLC22A5,
SLC2A12, SLC35C1, SLC37A3, SLC4A8, SLC51A, SLC5A5, SLC7A5, SMPD3, SOWAHA, SOX9, SPAG4, SPRY1, SRD5A3, ST3GAL5, STAT4, STEAP1, STK39, STRA6, SYBU, SYN3, TAP2, TARBP1, TARP, TCIM, TFPI2,
TGFBI, TGM2, TIGD2, TIMP3, TLE3, TMEM51, TMPRSS2, TMPRSS4, TNFAIP2, TNFRSF11A, TNFSF12, TOGARAM1, TRAK1, TRGC2, TRIM2, TRIM31, TSC22D3, TSKU, TSPAN1, TSPAN5, TUBBP5, UBD, UNC5B, UPK3A, WFDC21P,
WNT5B, WWTR1, XDH, XYLT1, ZFY, ZKSCAN1, ZNF281, ZNF503, ZSCAN21

Down-regulated or lower (241):
ABAT, ABCA12, ABCC5, ABCG2, ABLIM3, ACTBP9, ADCY1, ADGRD1, ADGRF4, ADRA2C, AGR2, AHNAK, ALDH3B2, AMIGO2, AMOTL2, ANKRD35, ANXA1, ANXA6, APLP1, APOBEC3A, ARL4A, ATP2B4, ATP6V0A4, B3GALNT1, BAG3,
BCO1, BLNK, BMP5, C12orf75, C2CD4A, C9orf152, CA12, CA2, CACNG4, CALCR, CALHM2, CAPG, CAV1, CAV2, CD55, CDC25B, CDH26, CDKN2B, CLDN1, CLDN9, CLEC7A, CLIC3, CLMB, CLSTN2, COL4A5,
COL4A6, CRIP1, CRIP2, CRYBG1, CXCL12, CXCL14, CYP4B1, CYTOR, DDAH2, DEGS2, DGAT2, DIO2, DKK1, DLX3, DNER, DOK7, DPYSL2, EFEMP1, EFHD1, EGR3, ELF5, ENC1, EPHA4, EPHA7, EVL,
FA2H, FADS3, FAM110B, FHOD3, FILIP1L, FKBP1B, FLNA, FLRT3, FLT3, FOXI1, GADD45A, GATA3-AS1, GDPD3, GPER1, GPR87, GRB14, GRHL3, H2AC6, H2BC21, H2BC8, HMCN1, HMGCLL1, HS3ST3A1, HSPA2, HSPB8,
HTR1D, IGFL1, IGSF9, IL18, IL6, IRF6, IRS1, IRX4, ITGB4, ITGB6, KCNJ8, KCNK12, KCNK2, KCNK3, KCNMB4, KCNN4, KITLG, KLF6, KLHDC7B, KRT80, KRT81, KYNU, L1CAM, LINC00052, LNCAROD,
LOC100287411, LOC100288911, LOC100288985, LOC100506098, LOC100506922, LOC100509764, LOXL1-AS1, LRRC10B, LURAP1L, LYPD1, LYPD3, LYPD6B, MAFB, MALRD1, MAP2, MB21D2, METRNL, MGLL, MROH2A, MTMR11, MUC1, MYORG, NAB2, NAGK, NECAB1,
NHERF1, NPNT, NPY1R, NR4A2, NRCAM, NRK, ODAPH, OLFML2A, OSR2, P2RY2, PAQR5, PCDH10, PCDH9, PCSK2, PIAS3, PKIB, PKP1, PLEC, PLEKHA2, PLK2, PLP2, PLPP3, PMEPA1, PODXL, PPL,
PPM1K, PPP1R3C, PRAG1, PRLR, PRR15L, PRRT2, PRTFDC1, PTGER4, RAMP3, RASA4, RBP7, RDX, RHOB, RHOBTB3, RNF43, RPRM, S100A10, S100A14, S100A16, S1PR3, SACK1B, SCHIP1, SCN1B, SDR16C5, SELENOM,
SFN, SGCG, SGPP2, SH3RF2, SHISA2, SIDT1, SLC25A43, SLC27A4, SLC7A8, SLITRK6, SOX11, SOX2, SPMIP5, SPTSSA, ST6GALNAC2, ST8SIA4, SULT2B1, SYTL1, SYTL5, TAGLN2, TENT5B, THBD, THBS1, TINCR, TLE4,
TMEM150C, TMEM64, TMTC1, TNF, TNFRSF11B, TRIB2, TRIB3, TRPS1, UBE2QL1, UGT1A10, UGT1A6, UGT1A8, UGT1A9, VAV3, ZNF185, ZNF804A

Study: GSE32161
